# BRD-K37687095_AZD-8330_MCF7_24_h_1.11_um

Organism: Homo sapiens
Source: Harmonizome dataset LINCS L1000 CMAP Signatures of Differentially Expressed Genes for Small Molecules
Set type: small molecule perturbation
Association: gene-small molecule associations by differential expression of gene following small molecule perturbation
Measurement: gene expression by L1000 assay

Increased expression (17):
1060P11.3 ALDH1A1 GPER1 HES1 HMGN3 IFI6 IRF9 MARCKSL1 MX2 NDRG1 NPY1R RPS4Y1 SCG5 STAT1 SYNGR3 TMT1A TRIM38

Decreased expression (39):
CD52, EIF5A, FST, CAV2, FBXO21, CEACAM6, LOXL1, LPL, NIBAN1, PHLDA1, PXDN, BID, S100P, PPARG, PAPSS2, CTNNAL1, CXCL12, NBL1, ANGPTL2, ALDH1A3, EGR1, INPP4B, PMP22, PYGL, ITGB5,
EMP1, GPRC5A, GPX3, SCGB2A2, FZD7, SEMA3C, IFRD2, COL11A1, CAV1, SCUBE2, ZDHHC6, SPRED2, SPRY2, ANXA1
